Organism: Mus musculus
Source: Enrichr library Disease Perturbations from GEO
Set type: genes differentially expressed in disease samples or models against controls
Resource: http://www.ncbi.nlm.nih.gov/geo/

Up-regulated or higher (240):
Ago2 Ak1 Akr1a1 Aldoa Aldoc Ank Ank3 Anxa11 Anxa6 Aqp4 Arpc2 Arpc3 Atp5mk Atp6v1a Atp6v1d B2m Basp1 BC004004 Bdnf Bpnt2 Ca2 Cacnb3 Calm2 Camk2b Cct7
Cd47 Chd4 Chpf Cntn1 Comt Cops9 Cox17 Cox6a1 Cox7c Cryl1 Cst3 Ctnnd2 Ctss Cyfip2 Dbi Ddr1 Ddx3y Dennd5a Dhx36 Dock9 Dstn Dync1h1 Dynlt1a Dyrk1a Eeig1
Eid1 Eif1 Eif1b Eif4g3 Eno1b Enpp2 Entpd4 Epn2 Esd Fads1 Foxg1 Fth1 Gaa Gabarapl1 Galnt1 Gapdh Glg1 Glul Gm15772 Gm6570 Gnai2 Gnas Gng10 Gng5 Gorasp2
Gpr12 Gpr37l1 Grina Gsk3a Gsn Gstm1 Gstm5 Gstp1 H2ac6 Hagh Hba-a1 Hba-a2 Hbb-b1 Hbb-b2 Hdgf Hopx Hsbp1 Hsp90ab1 Hsp90b1 Hspa8 Igf1r Igsf10 Ilrun Ina Itm2b
Bri3 Jph3 Jund Kalrn Kcna1 Kcnma1 Klf7 Klf9 Lamp1 Lmo4 LOC674800 Fez1 Macf1 Mast3 Med22 Micos10 Mlycd Mog Morf4l1 Mrfap1 Mrpl30 Mt1 Mt2 Mt3 Mycbp2
Napb Nbr1 Ncdn Nckap1 Ndufa5 Ndufb5 Ndufb9 Nell2 Nisch Npc1 Npdc1 Npy Nrip1 Nucleolin Olfm1 Pafah1b1 Pcbp2 Pgm2 Pkm Ppp1r21 Ppp2cb Ppp2r1a Ppp3r1 Mbp Prkacb
Prkar1a Prkcb Psd Psmd1 Ptgds Ptk2b Ptov1 Ptprs Pura Rab11b Rab6a Rack1 Ramp1 Rbx1 Rnasek Rnf141 Rnf181 Rnf208 Rpl10 Rpl13 Rpl19 Rpl22l1 Rpl23a Rpl28 Rpl3
Rpl34 Rpl37 Rpl37a Rpl41 Rpl5 Rpl7 Rpl7a Rplp1 Rps10 Rps11 Rps18-ps6 Rps2 Rps23 Rps24 Rps26 Rps27rt Rps28 Rtn1 Scd2 Septin4 Sez6l Sf3b1 Sft2d1 Sh3bgrl Sipa1l2
Sirt2 Slc12a2 Snap25 Snrk Sox11 Sox2 Sparc Sprr1b Sptbn1 Sptbn2 Ssrp1 Suclg1 Tcf4 Tef Thra Thy1 Tkt Tmsb4x Tnk2 Tnpo3 Tprg1l Tpt1 Tradd Tspan13 Ttr
Tuba1b Uba2 Ubb Ube2r2 Ubl3 Ubqln2 Ubr4 Uqcr10 Uqcrc2 Wdr83os Zbtb20 Zfr Zic1 Zmiz2 Zmynd11

Down-regulated or lower (360):
2900097C17RIK, 4833439L19Rik, Aamp, Aco2, Acot7, Actg1, Actr2, Actr3, Acyp1, Adgrl1, Ahcyl1, Alg2, Ankrd46, Ap1ar, Ap2a2, Ap2m1, Apbb1, Hap1, Aplp2, Arf3, Arfgap2, Arglu1, Arhgdia, Arih1, Arpc4,
Atox1, Atp13a2, Atp5c1-ps, Atp5f1a, Atp5f1c, Atp5f1e, Atp5mj, Atp6v0a1, Atp6v0b, Atp6v0d1, Atp6v0e2, Atp6v1c1, Atp6v1g1, Atp9a, Atxn10, Atxn7l3, Banf1, Bbln, BC094435, Bckdhb, Bex4, Bin1, Bnip3, Brk1, Bsg,
Btbd3, Cadm1, Cadps, Calm3, Capza2, Cd164, Celf4, Cfl1, Chgb, Ciao1, Cirbp, Ckb, Cltc, Cmas, Cmpk1, Coa3, Cog6, Cops6, Cox6c, Cox7a2, Cox7a2l, Cpe, Cplx1, Crym, Csnk1a1,
Ctnnb1, Ctsf, D430019H16Rik, Dctn3, Dctn5, Dctn6, Ddx5, Dhrs1, Dlg1, Dlg4, Dmtn, Dnajb5, Dnajb6, Dnm1, Dynll2, Eef1a2, Eif2s3x, Eif4a2, Elob, Eloc, Eno2, Erdr1x, Erh, Exosc7, Fabp3,
Fabp7, Fbxo21, Fbxw11, Fgf13, Fkbp1b, Fkbp2, Fkbp8, Ftl1-ps2, Fxyd7, Fyn, Gabbr1, Gabra1, Gad1, Gap43, Gdi1, Ghitm, Glrb, Glud1, Gm11847, GM19558, Gm2a, Gm3724, Gnai1, Gnb2, Gng3,
Gpi1, Gpm6b, Gspt1, H3f3a, Hacd3, Hif1a, Higd2a, Hint1, Hivep2, Hk1, Hmgcs1, Hprt1, Hspa5, Htra1, Impact, Itgb1, Itm2c, Jpt1, Jtb, Kcnab2, Kcnk1, Kif1a, Kif5a, Kif5c, Klc1,
Kpna1, Laptm4a, Ldha, Dld, Lmo7, Lta4h, Ly6c1, Maf1, Map1lc3b, Map2k4, Mapk9, Marcks, Marcksl1, Matr3, Mbd3, Mdh2, Mef2d, Mff, Mgst3, Mir686, Mllt11, Morf4l2, Pfn2, Mrps17, Mrps34,
Psap, Mtch2, Myadm, Naca, Ncbp2as2, Ndn, Drg1, Ndrg2, Ndufa11, Ndufa7, Ndufa8, Ndufa9, Ndufb3, Ndufb6, Ndufc1, Ndufs2, Ndufs3, Ndufv1, Necap1, Nfe2l1, Nnat, Nop10, Nop53, Nptn, Nptx1,
Nrep, Nrgn, Nsf, Nsg2, Nsmf, Oaz1-ps, Oaz2, Ociad1, Osbpl1a, Pabpc1, Pabpn1, Pacsin1, Paip2, Pcbp4, Pcdhga10, Pcnp, Pdhb, Pfkl, Pfkm, Pgam1, Pgrmc1, Pja1, Pld3, Plekhb2, Plk2,
Plk3, Plp1, Ccn3, Poldip2, Polr2f, Pomp, Ppia, Ppp2r2b, Prdx5, Prkaca, Prkar1b, Prkcg, Prnp, Psma6, Psma7, Psmc6, Psmd7, Ptcd2, Ptma, Rab24, Rab4b, Rab7, Rabac1, Rac1, Ramac,
Rangap1, Rasd1, Rasgrf1, Rbm3, Reep1, Rnf112, Rnf14, Rnf167, Rnf5, Rpl10a, Rpl21, Rplp0, Rps19, Rps3, Rps6, Rsl24d1, Rtn2, Rtn3, Rxrb, Scg2, Sdhc, Sdhd, Sec11a, Selenof, Selenot,
Septin5, Serpini1, Sirpa, Skic8, Skp1, Slc23a2, Slc25a17, Slc25a4, Slc32a1, Slc35b1, Slc3a2, Slc4a3, Slc6a1, Slc7a5, Smad4, Snap91, Snca, Sncb, Snrp1c-ps2, Snx4, Sod1, Spock1, Spop, Sppl3, Sqle,
Srpk2, Srsf11, Srsf2, Srsf6, Ssna1, Ssr3, Sst, Stmn2, Stx1a, Stxbp1, Sult4a1, Sumo3, Surf2, Surf4, Syp, Syt1, Syt11, Tbr1, Timm13, Timm17a, Tmem223, Tmsb10, Tpi1, Trak2, Trim28,
Trim37, Tsc22d1, Tspan7, Tspyl4, Tuba1a, Tuba1c, Tubb2a, Tubb3-ps1, Tubb4a, Tubb5, Txn1, Ubc, Ube2l3, Ubl5, Ubqln1, Uchl1, Uqcr11, Uqcrc1, Urm1, Usp22, Vamp2, Vbp1, Vps35, Vsnl1, Vti1b,
Wars1, Wdr13, Xpnpep1, Ywhag, Ywhah, Ywhaz, Zfp706, Znhit1, Zranb2, Zwint

Gene list: Neurofibromatosis DOID-8712 mouse GSE1482 sample 668
Study: GSE1482
